NR4A2
Homo sapiens, Enrichr library LINCS L1000 CRISPR KO Consensus Sigs

Set type: genes differentially expressed after knockdown, knockout, mutation or overexpression of the named gene
Resource: https://maayanlab.cloud/sigcom-lincs/#/Download

Up-regulated or higher (244):
ADAMTS1, ADIRF, AKR1B1, AKR1C1, AKR1C2, ALDH7A1, AMIGO2, APOC1, APOD, AQP3, AREG, ARHGAP22, ARHGEF2, ARHGEF3, ARL4C, ARMCX1, AUTS2, AZGP1, BASP1, BAZ2B, BCL7B, BEX4, BIK, C2, CASP10,
CCND3, CD38, CD9, CDKN1A, CDR2L, CFB, CHI3L1, CHST1, CLDN3, CLDN4, CLGN, CLU, COG7, CP, CPSF4, CRYAB, CTSD, CTSK, CXCL10, CXCL11, CXCL9, CYP1B1, CYP4B1, DCLK1, DCN,
DEPP1, DEPTOR, DNAJA3, DNAJC12, DUSP5, ECM1, EFNB2, EHF, EIF5A, EMP3, ENC1, EPHX1, FIS1, FKBP11, FN1, FOLR1, FRMD4B, FTH1, FXYD3, GADD45A, GALNT1, GALNT14, GALNT7, GAS1, GGT1,
GNAS, GNG11, GPNMB, GPRC5A, GPX3, GRIA2, GUCY1B1, HBD, HDAC9, HERC6, HLA-DQA1, HMOX1, HTRA1, IDO1, IER5, IFI27, IFI44, IFI44L, IFI6, IFIH1, IFIT1, IFIT3, IFIT5, IL7R, ING3,
INPP4B, IPO13, IRF7, IRF9, IRS2, ISG15, ITGAV, ITGB4, JCHAIN, KAZN, KCND3, KCNS3, KIF5B, KLF10, KRAS, KRT14, KRT7, KYNU, LBH, LCN2, LDOC1, LGALS1, LMNA, LY6E, MAN1C1,
MANSC1, MAP7, MAST4, MEIS2, METRN, MLLT3, MMP7, MSLN, MT1E, MT1G, MT1M, MX1, MX2, NAPA, NCDN, NEU1, NKX3-1, NME4, NPY, NT5E, NUPR1, NXN, OAS1, OAS2, OAS3,
OTUD4, PARP12, PDGFC, PDGFRA, PEG10, PERP, PHACTR2, PHLDA2, PIEZO1, PIGR, PIK3CA, PIP, PKM, PLAAT4, PLD3, PLK2, PMP22, PNMA8A, PPL, PRSS8, PTGER4, PTK2B, PXDC1, QDPR, RBPMS,
RGS16, RNASE1, RND3, RNF19B, RPS27L, RPS4Y1, RSAD2, RTP4, S100A8, SAT1, SCG5, SCGB1D2, SCGB2A1, SCGB2A2, SEMA3C, SERPINE2, SFRP4, SGK1, SH3BGRL, SIK1, SLC44A4, SLC7A8, SMAD7, SMARCA2, SNAI2,
SOD2, SPINK2, SQSTM1, SSBP2, ST18, STAT1, STK26, SYNGR3, SYT1, TBC1D9, TBC1D9B, TENT5A, TENT5C, TFPI2, TGFBI, TIMP1, TLE5, TLK2, TM4SF1, TM9SF3, TNFRSF12A, TNFSF10, TOX3, TPSAB1, TPSB2,
TRAPPC6A, TRIB2, TRIM22, TRIM29, TRIP6, TUFT1, TXLNA, UBE2L6, UCHL1, VAV3, VEGFC, VLDLR, WASL, WDR7, XAF1, ZBED2, ZNF264, ZNF512B, ZNF91

Down-regulated or lower (247):
ACADM, ACOT7, ACSL5, ACTA1, ACTG2, ACYP1, ADGRG2, AGT, AGTPBP1, AIDA, AKTIP, ALDH1A2, ALDH2, ALDH5A1, ANXA3, APOBEC3A, ARG1, ARHGAP32, ARL14, ASCL1, ASF1B, ATP1A2, ATP6V1D, AURKB, B4GALT6,
BCAR3, BEX1, BMP2, BRCA1, C4BPB, CA2, CALCA, CALML3, CALML4, CCKBR, CCNE2, CD200, CD93, CDA, CDCA3, CDCA4, CDKN2C, CHEK1, CLDND1, COL1A2, COL3A1, CPOX, CSRP3, CYP26B1, CYP2C18,
CYP3A5, DHRS3, DICER1, DIP2C, DKK1, DLGAP5, DMD, DMTF1, DNMT3A, DSG1, E2F8, EDNRB, EGLN3, EIF2S3, ESD, ETS1, EXOC5, EZR, F3, FABP1, FABP7, FBXO5, FERMT1, FHL1, FLG,
FOXF1, FOXO1, FUBP1, FZD5, G0S2, GAPDH, GATM, GDI2, GEMIN2, GINS2, GLMN, GLO1, GOLM1, GPC3, GRB14, GSTA1, GSTA4, GSTM2, GYG2, HAL, HAPLN1, HEY2, HILPDA, HOXB7, HOXC6,
HS2ST1, HSDL2, HSPD1, IDE, IFT52, IL17RB, IL1R2, IMPA2, INHBB, IPO5, IRF8, KIF15, KIF18A, KIF20A, KLF6, KRT1, KRT2, LGALS4, LIG1, LMNB1, LPCAT1, LPL, LRRFIP1, LTBP1, LY6D,
MAGEA12, MAGEA3, MAGEA6, MATN2, MDFIC, ME2, MGP, MKI67, MPO, MRPL15, MS4A1, MST1, MSX1, MTMR11, MTUS1, MXI1, MYBL2, MYBPC1, MYL2, NCAPG, NDC80, NFATC3, NHERF1, NQO2, NT5DC2,
NUDT21, NUP85, NUSAP1, NUTF2, OIP5, OLFM1, PCM1, PCOLCE, PCSK5, PDE6D, PDZK1, PIP4K2B, PLAC8, PLCG1, PMCH, PNN, PODXL, POLE2, POSTN, POU4F1, PRDX2, PRKCA, PSAT1, PSMA1, PSMB3,
PSMC3, PSMD10, PTCH1, PTGER3, PUF60, PXDN, PXMP2, RAD51AP1, RBBP7, RBM39, RBP1, RHCG, RHOA, RNASEH2A, RUVBL1, RWDD3, S100A10, S100A7, S100P, SAXO6, SCML1, SDC2, SDHD, SELENOP, SERPINB3,
SERPINB4, SERPINB9, SET, SF3B1, SIRT3, SLC16A5, SLC35E2B, SLC47A1, SLURP1, SMCHD1, SORBS1, SORD, SORL1, SPAG5, SPC25, SPINK1, SPINK5, SPRR2B, SRSF1, SRSF6, ST3GAL6, STX10, SULT1C2, SYNM, TAF1D,
TCEA1, TFDP1, TFF1, TFF3, TFRC, TGFB3, TIA1, TMEM176B, TMEM38B, TNNC1, TPX2, TRAPPC2, TRH, TSPAN3, TTN, UBE2E3, VPS72, VTI1B, YEATS4, ZDHHC17, ZDHHC6, ZNF516
